Gene list: L-Eflornithine (monohydrochloride)_SW1417
Species: Homo sapiens
Database: Harmonizome dataset Tahoe Therapeutics Tahoe 100M Perturbation Atlas
Description: L-Eflornithine (monohydrochloride) perturbation in SW1417 cell line (Tahoe Therapeutics)
Set type: drug perturbation
Association: gene-drug perturbation associations by differential expression of gene following drug perturbation
Measurement: gene expression by RNA-seq

Increased expression (100):
PABPC1 DSPP H1-0 EZR GPRC5A HSP90B1 GOLGA4 DCBLD2 MACC1 LDHA HSP90AB1 TPX2 CTNND1 TSC22D2 YWHAZ MGAT5 ATP1A4 XPO1 LOC102724023 KMT2C ESYT2 AHNAK TOP2A KDM3A CENPF
UBC NR1D2 SPTBN1 SDK1 MKI67 KRT18 RAD21 NIPBL HDLBP CALU IGF2BP2 P4HA1 ZNF292 STAT1 OSBPL3 EIF4A2 BBX ARL6IP1 IMMP2L RAB1A TMEM123 STT3B SKAP2 SPAG9 TXNIP
TMF1 SON SYNE2 TGFBR2 PPP1R15A FNBP1L TAF1D SNX9 UBR5 FAT1 IRF2BP2 APP OXR1 MATR3 EIF4G2 OGA XRN2 LOC112694756 EPCAM OSBPL10 AFDN SLC2A3 TOP2B LARS1 TLK1
PCLO ARHGEF12 FTH1 MED13L TBC1D5 MLEC SMC5 TMEM41B SMC4 CDCP1 CKAP5 RICTOR BIRC6 G3BP1 GPSM2 HMGB2 DDX17 ARFGEF2 ARHGAP29 ERO1A HUWE1 FAM3C TFDP2 MYOF APLP2

Decreased expression (100):
PTMA, FTL, RPL35A, TMSB10, RPS6, TPT1, RPS13, RPL37A, RPL31, GNAS, RPS25, ABTB2, RPS12, RPS21, RPS29, RPLP2, INTS6, RPS27A, RPL9, CCND1, GMDS, RPS8, HSP90AA1, RPS23, MYH14,
RPS17, HLA-A, RPL7A, RPL36, MKLN1, RPLP1, RPL23, RPS15, HMGA1, RPS3, RPL38, RPS16, HM13, HNRNPH1, RPS24, AGAP1, RPS19, RPS11, RPL37, S100A2, UBE2R2, RPL34, RALY, RPL28, TBC1D8,
TIMP2, S100A11, RPL11, LUC7L3, ARIH1, SIK3, RCOR1, PDLIM5, SEMA3B, ACTG1, FBXW7, HLA-B, IER3, CMIP, EHMT1, SERPINE2, CST3, RPS10, ANKRD11, KLK10, SLC20A2, RPL13A, PPARD, ISG15, EEF1B2,
RPL5, CD9, P4HB, VOPP1, JUP, LRRFIP1, LIMS1, UQCRQ, YWHAB, HDGF, CTSD, TOMM20, MAP3K8, PKM, KCNH8, HNF1A, S100P, TRMT112, SLC20A1, MXD1, HSPH1, AGO3, DNAJB1, MAP3K13, MAML2
